CPC007 A375 6H-trichostatin a-10.0
Homo sapiens, Enrichr library LINCS L1000 Chem Pert

Set type: genes differentially expressed after treatment with a drug or compound
Resource: https://clue.io/

Up-regulated or higher (175):
ABR, ABRAXAS2, ACOX1, ACOX3, ADCK2, AIMP1, AKAP8L, AKR1C2, AKR1C3, ALAD, ALAS1, ALDH7A1, ANGPTL2, ANGPTL4, ANKRA2, AP2B1, APAF1, APBA1, APBB2, APOE, ARHGAP28, ARHGDIA, ARIH1, ARL4C, ATP6V0A2,
ATXN2L, BAP1, BAX, BIRC2, BNIP3, BTF3P11, C11orf71, C1orf35, C3orf36, CA12, CA5BP1, CACNA1D, CALCRL, CAPN9, CAT, CCDC144A, CCDC59, CCKBR, CCNA1, CCNA2, CCND2, CD8B, CDC20, CDK13, CDKL3,
CDKN2A, CDO1, CEP68, CFH, CHMP4A, CHRDL1, CLDN15, CLU, COL18A1, COL1A1, COPS7B, COPS8, CPNE6, CREBL2, CREG1, CRH, CRISP1, CTNNA1, CYP11A1, DAPK1, DCLK1, DDX42, DECR2, DICER1, DMTN,
DNAH3, DNASE1L3, DNMT3L, DPM2, DR1, DST, EDNRA, EMG1, ENSA, EPOR, EPS8, ESRRA, ETV2, EXOG, FAM182B, FBXL12, FBXO24, FHOD3, FOSL2, FOXC2, FUT1, GADD45A, GBE1, GHR, GNAI3,
GNG5, GRK6, GRM1, GTF2H3, H2AX, HBS1L, HFE, HIGD1B, HMOX2, HSPH1, IDS, IGHM, IL17RC, IL27RA, IMP4, ITGB3, ITPR2, ITSN2, KCNQ1, KHDRBS3, KIF18A, KIF18B, LHFPL6, LIMCH1, MACROH2A1,
MAP3K4, MAPK9, MCOLN1, MELK, MICOS10P1, MLLT11, MPIG6B, MTERF3, MTF2, NAXD, NEU2, NEUROG3, NOLC1, NOTCH1, NPBWR2, NPEPL1, NPY, NR0B1, NR0B2, NR2F6, NSG2, NSMAF, ORC1, PAGR1, PGM1,
PLPBP, PLS1, PMP22, PMPCA, PNLIPRP2, PPIG, PRCP, PRY, PTK2B, PTPRC, RARB, REEP4, RETREG2, RNH1, ST3GAL6, TAF9B, TGFB2, TRIM2, UBR7, USP22, VWA7, XK, ZNF512B, ZNF586, ZSCAN32

Down-regulated or lower (160):
AASDHPPT, ABCA5, ACTR2, ACTR5, ACYP2, ADAMTS12, ADD3, ADGRB1, ADM, ADRA2A, ADSL, AGK, AHI1, AKR1C1, ALX3, ALX4, AMD1, APOBR, ARHGAP25, ARHGAP44, ARID3B, ARID5B, ASGR1, ASMT, ATAD3A,
ATP5PO, ATP6V0E2, ATP6V1C1, ATP9A, ATXN7L1, B3GALT1, BAHCC1, BAHD1, BBIP1, BCR, BHLHE40, BLK, BMP4, BRD3, CACNA1I, CACNG2, CALY, CAMSAP1, CASP3, CASP6, CBX3, CCDC88A, CD207, CDC14A, CDHR5,
CDK5RAP3, CDV3, CEP43, CHN2, CISD1, CLASRP, CLEC7A, CLIC3, CLN3, CNN3, COA1, CPEB3, CPM, CRHR2, CROCC, CROCCP2, CSPG5, CTRL, CUL9, CYP2A7P1, DAXX, DCAF8, DCLK2, DDAH2, DDX3X,
DEGS1, DHX34, DKK3, DMAC2L, DMP1, DNAH17, DNAJC4, DOCK6, DOK2, DUSP4, EHD1, EIF4A1, ELAVL1, ELP5, EPHA2, EXOSC4, EYA2, FAM149B1, FAM32A, FBN1, FGA, FGFR2, FHL2, FKBP1A, FPGT,
GABRR2, GAPDH, GHITM, GLRX2, GNG11, GPR137, GRIN1, GTF2H5, H3C8, HAO1, HFE, HLA-DMA, HMG20B, HROB, HS3ST1, HSPB1, JMJD6, JPT2, KCNA6, KCND3, LINC01565, LPGAT1, LYRM1, MAPKAPK2, METRN,
METTL4, NIPSNAP1, NMT1, NOC2L, NOSIP, NTRK2, NUS1P3, NUSAP1, OXA1L, P3H2, PCM1, PPM1H, PRDX6, PRKAR1B, PRR15L, RAB11FIP2, RECK, RERE, RFX5, RPAP1, RPN1, RUVBL1, SESN1, SH3BP5, SNU13,
STAT5B, TEX264, TMCO1, TNPO2, TPD52L2, TRIO, TUBB6, TXNL4B, VPS72, ZNF232
